CPC002 HA1E 24H-t 0901317-10.0
Homo sapiens, Enrichr library LINCS L1000 Chem Pert

Set type: genes differentially expressed after treatment with a drug or compound
Resource: https://clue.io/

Up-regulated or higher (103):
TFCP2, GNAT1, IREB2, IGHMBP2, NRXN2, TGM2, IL6ST, KATNA1, ETS1, CPD, KCNJ5, WFDC8, CLEC1B, HSPG2, IL22RA1, KAT7, CEP76, TOX4, KLHL26, CYP2E1, NTRK2, TM9SF1, ST8SIA2, XPNPEP1, MAPK14,
ITGB5, ALDOA, COPS7B, HUS1, ARHGEF12, ITIH4, PRR14, HTR5A, RPAIN, POU3F2, KDM4A, CXCR5, TIMP3, LRP3, PRPF18, LIMCH1, KCND3, PAH, NR3C1, CTNNAL1, ITGB1BP1, MTHFD2, ADCY9, SYTL2, KCNF1,
PLCE1, WASHC3, ATP1B1, NPTN, MEAK7, PPIA, KRT4, PRPF4, ZNF33B, MARS1, PATJ, RBKS, COPS8, NRG1, TAPBPL, TJAP1, NPEPL1, MOG, PRNP, DYNC1LI2, PCBD1, ID4, ZBTB24, LDLRAP1, LIG3,
UBR7, MPZL1, CMAS, CDC42EP1, SNX11, RGS9, HUNK, RREB1, KAT8, H2BC8, YIPF1, TBC1D1, RPA1, LPAR2, WSB1, P2RY13, SERPINB13, LMX1B, GATA1, KIF22, IGF1R, KHDRBS3, PCNA, NPDC1, MFNG,
FOXM1, NFKBIB, PPFIBP2

Down-regulated or lower (68):
- FAM163A (family with sequence similarity 163 member A)
- DEXI (Dexi homolog)
- GAP43 (growth associated protein 43)
- ABHD5 (abhydrolase domain containing 5, lysophosphatidic acid acyltransferase)
- CDH2 (cadherin 2)
- AKR1C1 (aldo-keto reductase family 1 member C1)
- ARPP19 (cAMP regulated phosphoprotein 19)
- MYDGF (myeloid derived growth factor)
- CLDN7 (claudin 7)
- CEP83 (centrosomal protein 83)
- B4GALT7 (beta-1,4-galactosyltransferase 7)
- EHMT1 (euchromatic histone lysine methyltransferase 1)
- C6orf62 (chromosome 6 open reading frame 62)
- NOP14-AS1 (NOP14 antisense RNA 1)
- HESX1 (HESX homeobox 1)
- DPYD (dihydropyrimidine dehydrogenase)
- DOK4 (docking protein 4)
- EIF1AX (eukaryotic translation initiation factor 1A X-linked)
- PUM2 (pumilio RNA binding family member 2)
- BUB1 (BUB1 mitotic checkpoint serine/threonine kinase)
- BLOC1S1 (biogenesis of lysosomal organelles complex 1 subunit 1)
- HHEX (hematopoietically expressed homeobox)
- ARTN (artemin)
- EHD1 (EH domain containing 1)
- JMJD6 (jumonji domain containing 6, arginine demethylase and lysine hydroxylase)
- EGFR (epidermal growth factor receptor)
- ATXN7L1 (ataxin 7 like 1)
- APC2 (APC regulator of Wnt signaling pathway 2)
- HLF (HLF transcription factor, PAR bZIP family member)
- CEP135 (centrosomal protein 135)
- ZNF91 (zinc finger protein 91)
- ZNF821 (zinc finger protein 821)
- ZBTB35 (zinc finger and BTB domain containing 35)
- CHD7 (chromodomain helicase DNA binding protein 7)
- TMED10 (transmembrane p24 trafficking protein 10)
- HCN2 (hyperpolarization activated cyclic nucleotide gated potassium and sodium channel 2)
- ILK (integrin linked kinase)
- DEPDC5 (DEP domain containing 5, GATOR1 subcomplex subunit)
- ZNF287 (zinc finger protein 287)
- DHRS2 (dehydrogenase/reductase 2)
- PRKAR1B (protein kinase cAMP-dependent type I regulatory subunit beta)
- ZNF862 (zinc finger protein 862)
- CAPRIN2 (caprin family member 2)
- AQP1 (aquaporin 1 (Colton blood group))
- AURKA (aurora kinase A)
- REX1BD (required for excision 1-B domain containing)
- EGR4 (early growth response 4)
- PVRIG (PVR related immunoglobulin domain containing)
- CENPM (centromere protein M)
- CCDC33 (coiled-coil domain containing 33)
- GH1 (growth hormone 1)
- CIB2 (calcium and integrin binding family member 2)
- GHITM (growth hormone inducible transmembrane protein)
- ADCY2 (adenylate cyclase 2)
- CACNB1 (calcium voltage-gated channel auxiliary subunit beta 1)
- AGAP2 (ArfGAP with GTPase domain, ankyrin repeat and PH domain 2)
- HCG4 (HLA complex group 4)
- BLNK (B cell linker)
- CPS1-IT1 (CPS1 intronic transcript 1)
- CCDC40 (coiled-coil domain 40 molecular ruler complex subunit)
- ATP4A (ATPase H+/K+ transporting subunit alpha)
- DSCR4 (Down syndrome critical region 4)
- ABCD1 (ATP binding cassette subfamily D member 1)
- NMT1 (N-myristoyltransferase 1)
- GATA3 (GATA binding protein 3)
- COL8A1 (collagen type VIII alpha 1 chain)
- ERG (ETS transcription factor ERG)
- BICD2 (BICD cargo adaptor 2)
